MGS653 Human skel muscle age11to49y POLG1 mut v healthy GSE18715
Homo sapiens, Enrichr library SysMyo Muscle Gene Sets

Study: GSE18715
Set type: genes differentially expressed in disease samples or models against controls
Resource: http://sys-myo.rhcloud.com/

Up-regulated or higher (6):
AGBL1 C2CD5 CHRDL1 RSRP1 TRMT13 WDR11
